Organism: Homo sapiens
Source: Enrichr library LINCS L1000 Chem Pert
Set type: genes differentially expressed after treatment with a drug or compound
Resource: https://clue.io/

Up-regulated or higher (130):
WDR45, ZNF292, HBP1, CCN3, HLA-DPA1, EPHA3, CCNB1IP1, GOLGA8H, EVI2A, CXCL5, NPTX2, GADD45B, CDK12, SYNE3, PHYH, DDIT3, CDC25B, ANKRD36B, NPC1, IGBP1, FOXO4, RRAGD, CCL20, ZCCHC14, CHI3L1,
HOOK2, CD52, CTSB, VAT1, TSPAN4, YBX3, XIST, RGS10, HTATIP2, HMOX1, SULT1C2, CAMLG, ZNF91, SNHG32, SFRP4, HMG20B, RABAC1, TPP1, SULT1A1, ATF3, PAN2, FOXO3, CTSK, ANKRD12, SLC16A6,
ATF4, CPVL, H2AC6, GADD45A, HEBP1, LETMD1, CDK19, CLU, NPC2, LGALS3, GNPDA1, TIPARP, PDK4, ATP6V1C1, CYP1B1, QPCT, CD9, MXI1, CFD, P2RX4, AMDHD2, RCBTB2, MAFF, GOLGA8A, RELB,
MAOA, GSN, GPX4, PARP6, GPNMB, PILRB, HSPBAP1, PIK3IP1, RAB9A, IGFBP2, CCNG2, KCNJ15, STX1A, NEU1, SERPINF1, CAPN3, NDRG1, ARID4B, UAP1L1, KDM5B, NEAT1, CCL5, ICAM1, IRS2, MAP1LC3B,
LAMP2, CCN2, NPIPA1, TCTA, CRISP3, NUPR1, NOP53, GPR137B, GLS, SAT1, EIF3G, ASS1, GRN, BIK, TSC22D3, IRAG2, KCNJ16, TXNIP, KLHL24, SGK1, AKR1B1, KLF6, KYNU, RAP1GAP, CDKN1C,
MYL9, ARMCX1, H2BC5, RAD9A, SWAP70

Down-regulated or lower (98):
ABCD3 AGR2 AHCYL1 AK1 ALDH1A3 AREG ARL4C ATAD2 ATP1B1 CA2 CCL2 CCNA2 CCND1 CDC25A CDC6 CDK1 CKAP4 COL5A1 CPOX DAG1 DDIT4 DDX21 DLK1 DNAJA1 DNAJA3
DTL EIF4E EIF5A EPB41L2 FABP4 FEN1 FKBP14 FOSL1 FSTL1 FXYD3 FXYD5 G0S2 GAL GPI HBB HELLS ICMT ID1 IGFBP3 ITM2A KIF20A KRT7 LAMB1 LIG1 LIMCH1
LMNB1 LPAR1 MALL MCAM MCM10 MCM3 MCM4 MCM5 MCM6 MYCBP MYH10 NAT1 NPY1R PCNA PDE4B PHGDH PLA2G2A PLOD2 POLE2 PPP1R3C PSPH PYGL RGS2 RRM2 S100A2
S100A9 SELENBP1 SFN SIK1 SKP2 SLC26A2 SLPI SRM TAGLN2 TFDP1 TFRC TIMELESS TK1 TMEM109 TMEM47 TMEM97 TMPO TNC TSPAN13 TUBG1 TUSC3 TYMS ZCCHC24

Set: LJP006 HCC515 24H-torin-1-10
